Filgotinib_NCI-H2030
Homo sapiens, Harmonizome dataset Tahoe Therapeutics Tahoe 100M Perturbation Atlas

Filgotinib perturbation in NCI-H2030 cell line (Tahoe Therapeutics)

Set type: drug perturbation
Association: gene-drug perturbation associations by differential expression of gene following drug perturbation
Measurement: gene expression by RNA-seq

Increased expression (100):
ROBO2, THSD4, PDE4D, DOCK4, CMIP, UBASH3B, PITPNC1, FMNL2, PM20D1, SAMD4A, TRIO, SMOC1, MAML3, RERE, FNDC3B, MCL1, IGFBP3, TBC1D8, P4HB, NFAT5, SVIL, ERBIN, UTRN, PTPRM, GBE1,
DYNC1H1, CRIM1, LPP, BASP1, PLOD2, RAD51B, SIPA1L1, COPA, KYNU, DOCK5, BICC1, SHANK2, EXT1, FLNB, BIRC6, DST, LDHA, ARHGAP26, GLIS3, PARD3, AGAP1, ARIH1, EFNA5, GPRC5A, EGFR,
CSGALNACT1, SRGAP1, NEDD4L, PTPRJ, USP34, MTHFD1L, NF1, TTC28, NEGR1, HERC4, AKAP12, PTK2, NEBL, ASAP1, PDLIM5, FAM107B, VPS13B, IMMP2L, JMJD1C, ASH1L, ARHGEF28, VCL, SBF2, STRN3, PRR16,
CFDP1, ANKRD11, NHS, HIVEP2, KCNMA1, HSP90AA1, CUX1, CTBP2, PLS3, AKAP13, MLLT10, PUM2, PYGL, PTPRG, MBNL1, HSP90B1, APP, HDAC9, ERRFI1, MYOF, GLG1, ZBTB20, PHLDB2, MACF1, AHNAK

Decreased expression (100):
MT2A, FTL, EIF1, PTMA, RPS12, TFPI2, RPL23, RPL19, RPS2, TM4SF1, TMSB10, RPLP1, NAMPT, RPS21, RPL7, RPL37A, IER3, RPS8, RTN4, RPS27A, YBX3, NPM1, RPS25, PFDN2, RPS19,
SLC2A3, RPL26, RPL36, SLC38A1, RPL17-C18orf32, RPS6, TPT1, COXFA4L3, FGB, RPS29, RPL5, DENND4A, PSMD14, RPL9, RPS23, RPS20, UPP1, PTP4A1, ATP5F1E, CALM2, HSPA8, RPL12, RPL37, RPL35A, AP2B1,
RPL30, BHLHE40, RPS17, RPS3, RPL38, BIRC3, RPL31, NAP1L1, RPS24, GAPDH, RPLP2, RPS5, PSMA7, OLA1, YWHAZ, RAD21, BIRC2, KLF6, AREG, SRGN, USP3, NFKBIA, IGF2, RPS16, GOLT1B,
MAP1LC3B, ZNF292, YBX1, RPL32, RPL4, CXCL8, S100A9, JAK1, DHX9, RPL8, RPL34, RPL18, B2M, RPL11, LAPTM4A, HNRNPU, FAU, RBM8A, FXR1, LDHB, PLEKHB2, RPS11, RPL36A, HIF1A, STAM
